# AE-42-HT01_0.01uM

Organism: Homo sapiens
Source: Harmonizome dataset NIBR DRUG-seq U2OS MoA Box Gene Expression Profiles
Set type: drug perturbation
Association: gene-drug perturbation associations by differential expression of gene following drug perturbation
Measurement: gene expression by RNA-seq

Dose=0.01uM, Ibudilast, Mediator Release Inhibitors;Leukotriene CysLT1 (LTD4) Antagonists;Phosphodiesterase Inhibitors;TLR4 (LPS) Receptor Antagonists targeting PDE4A, PDE4B, PDE4C, PDE4D, TLR4, CYSLTR1 (Novartis, 3671)

Increased expression (20):
TIMM8B, RPLP2, NME1, LSM7, RPS16, RPS18, MYL2, KRT17, RPS15, SPCS1, ATP5ME, MYL6, LAMP1, RPL18A, PPIC, COX8A, ROMO1, UQCR11, NDUFA11, TIMMDC1

Decreased expression (33):
- HMGXB4 (HMG-box containing 4)
- UNG (uracil DNA glycosylase)
- DDX18 (DEAD-box helicase 18)
- PIF1 (PIF1 5'-to-3' DNA helicase)
- KIF23 (kinesin family member 23)
- DDX27 (DEAD-box helicase 27)
- TRIP13 (thyroid hormone receptor interactor 13)
- RNF10 (ring finger protein 10)
- SLC35B1 (solute carrier family 35 member B1)
- HIBADH (3-hydroxyisobutyrate dehydrogenase)
- DDX56 (DEAD-box helicase 56)
- RBMX (RNA binding motif protein X-linked)
- NUDT4 (nudix hydrolase 4)
- CLPTM1L (CLPTM1 like)
- ATF4 (activating transcription factor 4)
- MAGEA6 (MAGE family member A6)
- IGF1R (insulin like growth factor 1 receptor)
- SEMA4C (semaphorin 4C)
- TRIR (telomerase RNA component interacting RNase)
- SRSF9 (serine and arginine rich splicing factor 9)
- KLK6 (kallikrein related peptidase 6)
- CALM2 (calmodulin 2)
- DHRS2 (dehydrogenase/reductase 2)
- SDHD (succinate dehydrogenase complex subunit D)
- KNOP1 (lysine rich nucleolar protein 1)
- RBM39 (RNA binding motif protein 39)
- NDUFAF2 (NADH:ubiquinone oxidoreductase complex assembly factor 2)
- SPPL2A (signal peptide peptidase like 2A)
- RGS12 (regulator of G protein signaling 12)
- RNF115 (ring finger protein 115)
- MAGED4B (MAGE family member D4B)
- PCCB (propionyl-CoA carboxylase subunit beta)
- XPO6 (exportin 6)

Link: https://pubchem.ncbi.nlm.nih.gov/compound/3671
